BRD-K00663064
Homo sapiens, Harmonizome dataset LINCS L1000 CMAP Chemical Perturbation Consensus Signatures

Set type: small molecule perturbation
Association: gene-small molecule associations by differential expression of gene following small molecule perturbation
Measurement: gene expression by L1000 assay

Increased expression (51):
- CD79A (CD79a molecule)
- NOS3 (nitric oxide synthase 3)
- TARBP1 (tRNA guanosine 2 -O-methyltransferase TARBP1)
- XIC (X chromosome inactivation center)
- RAC2 (Rac family small GTPase 2)
- NFATC4 (nuclear factor of activated T cells 4)
- ACAT2 (acetyl-CoA acetyltransferase 2)
- PIK3C2A (phosphatidylinositol-4-phosphate 3-kinase catalytic subunit type 2 alpha)
- PAX5 (paired box 5)
- CDC25B (cell division cycle 25B)
- TNFRSF13B (TNF receptor superfamily member 13B)
- MVD (mevalonate diphosphate decarboxylase)
- PTCH2 (patched 2)
- ADRA2C (adrenoceptor alpha 2C)
- PORCN (porcupine O-acyltransferase)
- GLI2 (GLI family zinc finger 2)
- TFAP2B (transcription factor AP-2 beta)
- CCND2 (cyclin D2)
- GRAP (GRB2 related adaptor protein)
- TSC22D4 (TSC22 domain family member 4)
- NFATC3 (nuclear factor of activated T cells 3)
- MECP2 (methyl-CpG binding protein 2)
- ZBTB32 (zinc finger and BTB domain containing 32)
- MXD4 (MAX dimerization protein 4)
- PNOC (prepronociceptin)
- ATOH1 (atonal bHLH transcription factor 1)
- CBFA2T2 (CBFA2/RUNX1 partner transcriptional co-repressor 2)
- CDX2 (caudal type homeobox 2)
- HYAL2 (hyaluronidase 2)
- CA5A (carbonic anhydrase 5A)
- DNASE1 (deoxyribonuclease 1)
- MIR600HG (MIR600 host gene)
- HIC1 (HIC ZBTB transcriptional repressor 1)
- PSTPIP1 (proline-serine-threonine phosphatase interacting protein 1)
- NFIB (nuclear factor I B)
- SH3BP1 (SH3 domain binding protein 1)
- GP1BA (glycoprotein Ib platelet subunit alpha)
- REEP5 (receptor accessory protein 5)
- ROBO4 (roundabout guidance receptor 4)
- GLB1 (galactosidase beta 1)
- SP140 (SP140 nuclear body protein)
- RRP8 (ribosomal RNA processing 8)
- VPREB3 (V-set pre-B cell surrogate light chain 3)
- GSTM2 (glutathione S-transferase mu 2)
- MLXIPL (MLX interacting protein like)
- BEST2 (bestrophin 2)
- CCT8L2 (chaperonin containing TCP1 subunit 8 like 2)
- CNGA1 (cyclic nucleotide gated channel subunit alpha 1)
- CRYBA4 (crystallin beta A4)
- CXCL13 (C-X-C motif chemokine ligand 13)
- CD72 (CD72 molecule)

Decreased expression (37):
- TNFRSF21 (TNF receptor superfamily member 21)
- SOD2 (superoxide dismutase 2)
- P4HA2 (prolyl 4-hydroxylase subunit alpha 2)
- GAL3ST4 (galactose-3-O-sulfotransferase 4)
- BMP7 (bone morphogenetic protein 7)
- ACKR4 (atypical chemokine receptor 4)
- MCUB (mitochondrial calcium uniporter dominant negative subunit beta)
- ICAM1 (intercellular adhesion molecule 1)
- PRUNE1 (prune exopolyphosphatase 1)
- FBP1 (fructose-bisphosphatase 1)
- GLT8D2 (glycosyltransferase 8 domain containing 2)
- UBA5 (ubiquitin like modifier activating enzyme 5)
- SULF1 (sulfatase 1)
- MCTP1 (multiple C2 and transmembrane domain containing 1)
- TICAM1 (TIR domain containing adaptor molecule 1)
- TBC1D22B (TBC1 domain family member 22B)
- NOX4 (NADPH oxidase 4)
- TMUB2 (transmembrane and ubiquitin like domain containing 2)
- BDKRB1 (bradykinin receptor B1)
- CARMIL1 (capping protein regulator and myosin 1 linker 1)
- HLA-DMA (major histocompatibility complex, class II, DM alpha)
- MTAP (methylthioadenosine phosphorylase)
- CALCOCO2 (calcium binding and coiled-coil domain 2)
- KDELR3 (KDEL endoplasmic reticulum protein retention receptor 3)
- CEL (carboxyl ester lipase)
- SMC2 (structural maintenance of chromosomes 2)
- EGR1 (early growth response 1)
- ARPC3 (actin related protein 2/3 complex subunit 3)
- HOXA5 (homeobox A5)
- PPP2R5E (protein phosphatase 2 regulatory subunit B'epsilon)
- LZTFL1 (leucine zipper transcription factor like 1)
- FGD6 (FYVE, RhoGEF and PH domain containing 6)
- GFPT2 (glutamine--fructose-6-phosphate transaminase 2)
- HEATR6 (HEAT repeat containing 6)
- CSNK1G1 (casein kinase 1 gamma 1)
- GALC (galactosylceramidase)
- ADAMTSL4 (ADAMTS like 4)
